Genes Changed In HD Vs Control iPSCs Before Differentiation GSE109534
Mus musculus, Enrichr library HDSigDB Mouse 2021

Study: GSE109534
Set type: gene signatures collected for Huntington's disease research
Resource: https://www.hdinhd.org/

Genes (122):
Herc3 Rras Kdm5b Abcg2 Ptp4a1 Upk1a Susd5 Krt10 Phlda3 Pyurf Pdcd5 Slc9a7 Jak3 Nxt1 Gdf15 Enpp5 Igfbp2 Tma7 Col5a3 Tnni3 Phyhip Tmem97 Pde4c Acsm3 Trim12a
Dlgap1 Cox6b2 Mrpl1 Slc17a7 Bloc1s5 Nkx1-2 Cyp27a1 Nptx1 Pin4 Ppfia3 Hnrnpdl Nrp2 Pygl Trpc4 Cdkn1a Rora Gabre Fosl1 Gxylt2 Zic5 Rpl36al Triap1 Trim6 C1rl Inpp5d
Socs3 Sesn1 Pi4k2b Zic2 Ssc4d Btbd6 Tfpi2 Rps27l Plk2 Fgf11 Vwce Nanog Shisa2 Mat2a Pdgfra Pik3r5 Helz Rgs7 Rab3il1 Plcg2 Cdyl Uhrf1 Rrm2 Optn Pxmp2
Smim24 Syn3 Rad54b Dhtkd1 Hmx2 Sfpq Hmgn3 Slc27a1 Klhl36 Nmu Rpl36a Dnaja1 Dsel Foxj1 Col22a1 Ehd2 Slc35f6 Ncoa5 Ppm1d Pgpep1 Pitpnm3 Alkal2 Pag1 Gdf3 Eif5a
Grik2 Socs2 Prx Tigar Maf Syt7 Tnfrsf10b Sdc1 Nudt12 Ddb2 Fabp5 Cacna1b Spata18 Eda2r Bax Moxd1 Alg10 Gtf3c6 Pou3f1 Pdzd4 Cenpn Rtl8a
